Gene list: LJP006 MCF7 3H-alvocidib-3.33
Species: Homo sapiens
Database: Enrichr library LINCS L1000 Chem Pert
Set type: genes differentially expressed after treatment with a drug or compound
Resource: https://clue.io/

Up-regulated or higher (67):
ABCA1, ADGRF5, AEBP1, ALDH1A3, AMPD3, ANXA3, BSG, C1QTNF3, CAPN2, CAV2, CHMP6, CILP, COL10A1, COL1A2, COL3A1, CXCL8, DDAH1, EIF5A, ENO1, EPCAM, FBN2, FKBP3, FN1, GMDS, GSAP,
GTF2H5, HAL, HMGA2, IDH2, IFI6, LAPTM4B, LGALS3BP, LSM5, ME2, MET, MRPL40, MTARC1, MYO1B, NID2, NUPR1, PEG10, PGAP6, PLA2G2A, PNKP, POLR2E, RHOV, RIDA, SDC2, SEL1L3, SERPINA3,
SH3BGR, SLC4A4, SORD, SPP1, SRPX, SSR3, STC1, STEAP1, TFPI2, THBS2, THBS4, TMEM45A, TREM1, TSPAN8, UBE2E3, UCHL1, WWTR1

Down-regulated or lower (125):
- ACVR1B (activin A receptor type 1B)
- ADO (2-aminoethanethiol dioxygenase)
- AHNAK (AHNAK nucleoprotein)
- AHR (aryl hydrocarbon receptor)
- AKR1C3 (aldo-keto reductase family 1 member C3)
- APP (amyloid beta precursor protein)
- ARHGEF3 (Rho guanine nucleotide exchange factor 3)
- ATF3 (activating transcription factor 3)
- BAG3 (BAG cochaperone 3)
- BAMBI (BMP and activin membrane bound inhibitor)
- BASP1 (brain abundant membrane attached signal protein 1)
- BCL6 (BCL6 transcription repressor)
- BTG2 (BTG anti-proliferation factor 2)
- CCNE1 (cyclin E1)
- CCNE2 (cyclin E2)
- CCNF (cyclin F)
- CDC25A (cell division cycle 25A)
- CDC42EP4 (CDC42 effector protein 4)
- CDKN1B (cyclin dependent kinase inhibitor 1B)
- CEBPA (CCAAT enhancer binding protein alpha)
- CEBPB (CCAAT enhancer binding protein beta)
- CHN1 (chimerin 1)
- CLP1 (cleavage factor polyribonucleotide kinase subunit 1)
- CLU (clusterin)
- CRIM1 (cysteine rich transmembrane BMP regulator 1)
- CXCL14 (C-X-C motif chemokine ligand 14)
- DAXX (death domain associated protein)
- DDIT4 (DNA damage inducible transcript 4)
- DDX21 (DExD-box helicase 21)
- DDX28 (DEAD-box helicase 28)
- DNAJB1 (DnaJ heat shock protein family (Hsp40) member B1)
- DUSP1 (dual specificity phosphatase 1)
- DUSP4 (dual specificity phosphatase 4)
- DUSP5 (dual specificity phosphatase 5)
- EGR1 (early growth response 1)
- EIF5 (eukaryotic translation initiation factor 5)
- ELF1 (E74 like ETS transcription factor 1)
- ENPP2 (ectonucleotide pyrophosphatase/phosphodiesterase 2)
- ERBB4 (erb-b2 receptor tyrosine kinase 4)
- ESR1 (estrogen receptor 1)
- FASTKD5 (FASTK mitochondrial RNA regulator 5)
- GATA2 (GATA binding protein 2)
- GATA3 (GATA binding protein 3)
- GNAS (GNAS complex locus)
- GSPT2 (G1 to S phase transition 2)
- GTF2B (general transcription factor IIB)
- GTF2E1 (general transcription factor IIE subunit 1)
- HES1 (hes family bHLH transcription factor 1)
- HIC2 (HIC ZBTB transcriptional repressor 2)
- ID1 (inhibitor of DNA binding 1)
- ID2 (inhibitor of DNA binding 2)
- ID3 (inhibitor of DNA binding 3)
- IER2 (immediate early response 2)
- IER3 (immediate early response 3)
- IER5 (immediate early response 5)
- IL6ST (interleukin 6 cytokine family signal transducer)
- ISG20L2 (interferon stimulated exonuclease gene 20 like 2)
- JADE2 (jade family PHD finger 2)
- JMJD6 (jumonji domain containing 6, arginine demethylase and lysine hydroxylase)
- JUN (Jun proto-oncogene, AP-1 transcription factor subunit)
- JUNB (JunB proto-oncogene, AP-1 transcription factor subunit)
- KDM2A (lysine demethylase 2A)
- KLF10 (KLF transcription factor 10)
- KLF4 (KLF transcription factor 4)
- MAFF (MAF bZIP transcription factor F)
- MCL1 (MCL1 apoptosis regulator, BCL2 family member)
- MED17 (mediator complex subunit 17)
- MTF2 (metal response element binding transcription factor 2)
- MYC (MYC proto-oncogene, bHLH transcription factor)
- NCK1 (NCK adaptor protein 1)
- NET1 (neuroepithelial cell transforming 1)
- NFIL3 (nuclear factor, interleukin 3 regulated)
- NFKBIA (NFKB inhibitor alpha)
- NOP16 (NOP16 nucleolar protein)
- NR3C1 (nuclear receptor subfamily 3 group C member 1)
- NRIP1 (nuclear receptor interacting protein 1)
- NXT1 (nuclear transport factor 2 like export factor 1)
- PDGFA (platelet derived growth factor subunit A)
- PER2 (period circadian regulator 2)
- PIK3R1 (phosphoinositide-3-kinase regulatory subunit 1)
- PLAC8 (placenta associated 8)
- PLAGL2 (PLAG1 like zinc finger 2)
- PLEKHF2 (pleckstrin homology and FYVE domain containing 2)
- PLK2 (polo like kinase 2)
- PLPP3 (phospholipid phosphatase 3)
- PPM1D (protein phosphatase, Mg2+/Mn2+ dependent 1D)
- PTGDS (prostaglandin D2 synthase)
- PTGER4 (prostaglandin E receptor 4)
- RBM15 (RNA binding motif protein 15)
- RHOB (ras homolog family member B)
- RND3 (Rho family GTPase 3)
- RPP38 (ribonuclease P/MRP subunit p38)
- RRS1 (regulator of ribosome synthesis 1)
- RYBP (RING1 and YY1 binding protein)
- SERTAD2 (SERTA domain containing 2)
- SESN1 (sestrin 1)
- SGK1 (serum/glucocorticoid regulated kinase 1)
- SIK1 (salt inducible kinase 1)
- SLC30A1 (solute carrier family 30 member 1)
- SMG8 (SMG8 nonsense mediated mRNA decay factor)
- SNAP25 (synaptosome associated protein 25)
- SNRK (SNF related kinase)
- SOX4 (SRY-box transcription factor 4)
- SUV39H1 (SUV39H1 histone lysine methyltransferase)
- TASOR2 (transcription activation suppressor family member 2)
- TBC1D9 (TBC1 domain family member 9)
- TBX3 (T-box transcription factor 3)
- TFAP2A (transcription factor AP-2 alpha)
- TFAP2C (transcription factor AP-2 gamma)
- TGFBR3 (transforming growth factor beta receptor 3)
- TIPARP (TCDD inducible poly(ADP-ribose) polymerase)
- TMEM243 (transmembrane protein 243)
- TNPO1 (transportin 1)
- TNS3 (tensin 3)
- TOB1 (transducer of ERBB2, 1)
- TSC22D2 (TSC22 domain family member 2)
- TSKU (tsukushi, small leucine rich proteoglycan)
- USP1 (ubiquitin specific peptidase 1)
- VAV3 (vav guanine nucleotide exchange factor 3)
- VCPKMT (valosin containing protein lysine methyltransferase)
- XBP1 (X-box binding protein 1)
- XIST (X inactive specific transcript)
- ZFP36L2 (ZFP36 like 2 zinc finger CCCH-type)
- ZNF217 (zinc finger protein 217)
- ZNF432 (zinc finger protein 432)
